Organism: Homo sapiens
Source: Enrichr library LINCS L1000 Chem Pert
Set type: genes differentially expressed after treatment with a drug or compound
Resource: https://clue.io/

Up-regulated or higher (26):
- ABHD6 (abhydrolase domain containing 6, acylglycerol lipase)
- AMACR (alpha-methylacyl-CoA racemase)
- AMDHD2 (amidohydrolase domain containing 2)
- APOE (apolipoprotein E)
- ASRGL1 (asparaginase and isoaspartyl peptidase 1)
- B4GALT1 (beta-1,4-galactosyltransferase 1)
- CASKIN2 (CASK interacting protein 2)
- CCL5 (C-C motif chemokine ligand 5)
- CCR9 (C-C motif chemokine receptor 9)
- CDHR1 (cadherin related family member 1)
- CEP104 (centrosomal protein 104)
- DGCR6L (DiGeorge syndrome critical region gene 6 like)
- EI24 (EI24 autophagy associated transmembrane protein)
- ERLIN1 (ER lipid raft associated 1)
- GNL3L (G protein nucleolar 3 like)
- JUN (Jun proto-oncogene, AP-1 transcription factor subunit)
- LMO4 (LIM domain only 4)
- MISP (mitotic spindle positioning)
- PNP (purine nucleoside phosphorylase)
- PROS1 (protein S)
- PTK2B (protein tyrosine kinase 2 beta)
- RAD50 (RAD50 double strand break repair protein)
- TAF1A (TATA-box binding protein associated factor, RNA polymerase I subunit A)
- USP14 (ubiquitin specific peptidase 14)
- WNT7A (Wnt family member 7A)
- WSB2 (WD repeat and SOCS box containing 2)

Down-regulated or lower (25):
CLDN15, AMD1, APAF1, BMP10, MYL9, C1orf35, DAXX, RPN1, ARIH1, APBA1, NENF, CYP51A1, TIMM17B, KYAT3, CES3, PSME2, CDKL5, SLC14A2, BTN3A1, CLINT1, GPLD1, GMIP, FXYD3, ATP8B4, CDC16

Gene set: CPC006 MCF7 24H-BRD-K90826279-20.0
